Organism: Mus musculus
Source: Enrichr library RNAseq Automatic GEO Signatures Mouse
Set type: genes differentially expressed between conditions of a GEO RNA-seq study

Up-regulated or higher (250):
A230052G05Rik, Acss2, Acvr1c, Adra1b, Aldh5a1, Ankrd34b, Ankrd34c, Anln, Apln, Aqp6, Arhgap44, Arl3, Arl4d, Asb13, Asb16, Atp10b, B3galt5, BC030870, Bcat1, Brinp3, Ca10, Cacng2, Cacng3, Camk2b, Camkmt,
Ccdc149, Ccdc186, Ccdc91, Cdc37l1, Cdh18, Cdh22, Cdkl1, Cds1, Chgb, Chrna4, Clvs2, Cntfr, Coch, Cpm, Cpne9, Crhbp, Cx3cl1, Cyp51, D930020B18Rik, Dcdc5, Dcun1d4, Ddit4, Depp1, Cit, Dzip3,
Echdc1, Eif1ad19, Eif4a-ps4, Elapor2, Hlf, Erdr1x, Esrrg, Etv1, Fads6, Fam131c, Fam174b, Fam227b, Fasn, Fat3, Fbxo9, Fgf12, Fibcd1, Fmod, Fndc5, Frem3, Fut9, Gabra3, Gabra5, Gabrq, Gad1,
Gjd3, Gm10123, Gm10327, Gm11847, Gm12033, Gm12693, Gm13301, Gm13736, Gm15953, Gm17081, Gm18609, Gm1980, Gm20547, Gm21748, GM21860, GM21967, Gm26920, Gm28230, Gm2956, Gm29617, Gm3411, Gm3696, Gm38317, Gm42421, GM42641,
Gm42672, Gm45062, Gm6316, Gm6863, Gm7347, Gm904, Gm9396, Gpc5, Gpd1, Gpr176, Gprin1, Grem1, Grem2, Grin2c, Grm1, Grm5, Gsta4, Gstm7, Hapln4, Hcar1, Hcrtr1, Hpcal4, Hs3st4, Hsd11b1, Hspa1a,
Idh3a, Ift57, Ighv1-26, Ighv1-54, Ighv10-1, Ighv6-6, Igkc, Igkv1-110, Igkv1-122, Igkv12-41, Iglv1, Ina, Insig1, Insyn1, Itih3, Kcnab3, Kcnc1, Kcnj16, Kcnj3, Kcnj9, Kcns3, Kctd9, Klhl4, Klri1, L3mbtl1,
Lamp5, Lgr6, Lrrc27, Lss, Lypd1, Lypd6b, Mab21l2, Map7d2, Mcf2, Mcf2l, Meis2, Mid1-ps1, Mrps22, Mybl1, Myh14, Myh7, Nalf1, Nat8f5, Negr1, Arc, Nol4, Nptx1, Nrip2, Ntm, Nxpe3,
Or5au1, Osbpl6, Pakap, Pals2, Panx2, Patj, Pcdha11, Pcdha3, Pcdha9, Pcdhb12, Pcp2, Pcx, Pgr, Phospho1, Polr3e, Potefam3d, Potefam3e, Ppip5k1, Prg4, Prrt3, Pygm, Pygo1, Rab37, Rasd2, Rasl10b,
Rassf6, Rcan2, Rell2, Rgn, Rhox4d, Rnf138rt1, Snurf, RP23-112I20.5, RP23-253I14.4, RP23-325D10.3, RP23-416J8.1, Rragb, Rs1, Sc5d, Sco2, Scrt1, Sgk1, Sh3bgr, Slc22a6, Slc2a13, Slc32a1, Slc7a10, Smarca5-ps, Smim17, Smyd1,
Sowahb, Spata31f1a, Sptbn4, Sqle, Steap2, Stmnd1, Stoml2, Suclg1, Syndig1, Syt2, Tars3, Tchh, Tdrd6, Tekt5, Timd4, Tmem150c, Tmem200c, Tmem254, Tob2, Tunar, Uba3, Usp29, Vwc2, Zfp239, Zfyve9

Down-regulated or lower (250):
Abca1 AC149090.1 Acap1 Acp5 Adam8 Adgrg3 Adpgk Afp Alox15 Alox5ap Anxa10 Anxa2 Anxa2r1 Apobr Apoe Arap3 Arhgap19 Arhgap45 Arhgdib Arhgef39 Arid3a Arpc1b Atf3 Atp2a3 Atp6v0d2
Atp8b4 Baz1a Blk Blvrb Btk Bub1 C130050O18Rik Calca Ccnb1 Ccr2 Cd101 Cd22 Cd300a Cd300c Cd300lb Cd33 Cd37 Cd44 Cd79a Cd79b Cd93 Cdc25c Cdk1 Cdk6 Cenpa
Cenpf Cfap100 Chrna6 Chst13 Cks2 Cldn19 Cldn5 Clec12a Cnn2 Col1a1 Coro1a Cpa3 Csf3r Ctsk Cxcr4 Cxcr6 Cyp1a1 Cyp26a1 Cr2 Dok3 E2f2 Egr2 Ehbp1l1 Esam Evi2b
F13a1 Fam111a Fam178b Fbln2 Fcrla Fgf4 Fos Foxs1 Fxyd2 Fyb2 Gal Gapt Gas2l3 Gfi1 Glipr1 Gm19680 Gm20605 Gm3373 Gm5134 Gm7153 Gmfg Gmip Gpx3 Gvin4 Hcst
Hmgb2 Hmgcs2 Ifi203 Ifitm6 Ighd Ighm Igsf6 Ikzf1 Ikzf3 Il18rap Il9r Iqgap2 Irag2 Itga2b Itga7 Kcnn4 Kif19a Kif20a Kif23 Kifc1 Klf10 Klhl6 Klrb1f Krt83 Lag3
Lcn2 Lox Lsp1 Ly6d Ly9 Lyl1 Lyz2 Mcemp1 Mcm3 Mdfic2 Mical1 Mis18bp1 Mmp2 Mpz Mrgpra2b Ms4a1 Ms4a7 Mxra8 Mylk3 Myo1f Nbeal2 Ncf1 Ncf2 Nlrc4 Nmb
Nnt Oas3 Osbpl3 Mia Parpbp Parvb Parvg Pbk Phex Piezo2 Pilrb1 Pilrb2 Pira2 Plaur Plcb2 Plekha4 Plk1 Plp2 Plxnd1 Pmp2 Pou2af1 Ppm1j Ppp1r15a Prkcd Prss57
Psd4 Ptbp3 Ptk2b Ptpn7 Ptprc Pygl Rab3d Rac2 Rasgrp4 Rcsd1 Retnlg Rgs14 Rigi Rin3 Zfp36 Rps13-ps1 Rps27rt Rrm2 Rsad2 Runx1 Runx2 S100a11 S1pr3 Samd9l Sash3
Scart2 Sdc1 Sell Sema4c Sh3bgrl3 Siglecg Sipa1 Sirpd Slc16a10 Slc25a37 Slc25a45 Slc36a2 Slc43a3 Slc66a3 Slc6a4 Slc7a7 Slc9a9 Slfn4 Smc4 Sox18 Sp100 Spn Sprr1a Steap3 Steap4
Stx11 Syk Tac1 Tgfbr1 Tlx2 Tmc8 Tmem131l Tmem164 Tmem40 Tnc Top2a Lcp1 Trdc Treml6 Trim25 Trim30d Trpv1 Tspan14 Ttll6 Tuba1c Ucp2 Ugt1a6a Vasp Zfp217 Zfp36l1

Set: Micropep Scr Micropep155 P155 GSE142710 1
Study: GSE142710
